Organism: Homo sapiens
Source: Harmonizome dataset RummaGEO Drug Perturbation Signatures
Set type: drug perturbation
Association: gene-drug perturbation associations by differential expression of gene following drug perturbation
Measurement: gene expression by RNA-seq

Increased expression (4):
CCL4L2, NF1, RNASE1, SRGAP2B

Set: GSE158438_5_v_12_lenalidomide_human
blood cells cd4pos pd 1neg day 0 cd3pos untreated subject vs blood cells cd4pos pd day 7 cd3pos one week lenalidomide subject (RummaGEO, )
Study: GSE158438
Link: https://rummageo.com/term-search?q=GSE158438
